Organism: Homo sapiens
Source: Enrichr library Sciplex Drug Perturbation Signatures 2025
Set type: genes differentially expressed after treatment with a drug or compound
Resource: https://jaspar.elixir.no/

Up-regulated or higher (500):
VDAC1, PNPT1, MGST1, BRCA1, LMAN2, MYL12B, PPP4R3B, NRCAM, MBD4, CCDC138, DNMBP, LIMCH1, NUP107, JPT1, ACLY, RNF10, DRC8, ELP4, SFTPA2, PIP4K2A, DOCK10, LRP6, MYO9B, ASXL2, ANLN,
ADGRG6, MED13L, CINP, GOLM2, RPS15, GDE1, ACTN4, OLA1, ADD3, PDLIM5, CCND3, FAT1, PALB2, WDR73, ANXA2, IGSF11, URB1, CPSF3, GPATCH2, EPB41L1, PSMC6, TPST1, ATP10A, USP25, CSNK1G3,
CADM1, LUZP1, EIF2AK3, SULT2B1, THADA, RNF167, COLGALT1, NXPE3, PSMD1, CAVIN1, ANAPC7, ZNF518A, SRSF4, ROBO1, FMN1, HIBADH, CTCF, GLI2, CHST11, S100A4, EVI5, CYP2S1, LAMP1, CTSS, CRTAP,
PDS5B, RNASE1, ACAD10, PRKCE, SLC48A1, SSU72, BLTP3B, FNIP2, NIBAN2, RPL15, UBR2, MAGED1, NCAPG2, ABCF1, SNRPA1, KPNB1, RYBP, KRT8, CUL4A, PAFAH1B2, BAZ1B, RAD23B, FGFR1OP2, NR6A1, WDR12,
NOP58, PRR11, LMF2, MAP2K5, AKR1C2, DNA2, COP1, SLC67A1, TMSB10, PTGES3, WAC, MYO1E, NEK9, FLOT2, FGD6, FLNB, SMIM44, DHDDS, TRAPPC9, GGA2, TUBA1B, MDN1, CDCA4, EPDR1, GLYR1,
RGS17, APRT, DIDO1, EZH2, RAB33B, RRP7A, MAPK1, POLA2, KIF11, TENT4B, SATB2, PPM1D, SEC62, RACGAP1, ECT2, ATP1B1, POLE, NEIL3, PYGB, HSP90AB1, UCHL1, FASN, FOXK2, PPP2R2D, SYTL2,
ASPH, CEMIP2, SLX4IP, TNPO3, ZNF146, VPS72, ACER3, CANX, PRKDC, ERGIC1, ALDH3A1, NRIP1, MTHFD1, ERCC3, ATXN7, ADRM1, CD81, GPATCH8, GTF3C1, GTF2F1, MAP3K20, NUP54, INTS9, MCM7, UBA1,
HUWE1, STK33, KRT18, AP3M1, HNF1A, IFT88, THRB, PRKD2, MLEC, AZIN1, PCSK5, KIAA0586, HOOK3, POLE2, ENOSF1, NOTCH3, ABHD12, LITAF, RPS8, NEO1, ZRANB3, RPLP0, LY6E, VAPB, RPL35,
KIF20B, TET3, PCGF5, RPL21, PDE4B, WDR62, REV3L, RRBP1, CEP89, CENPP, PRDX4, CALU, CHD3, NCAPH2, ALCAM, STK24, TGFBR3, TMPO, SDC1, SEC23IP, STK4, CDR2L, RPS29, CHN1, CD44,
EIF5AL1, CAPZB, L2HGDH, ARHGAP11B, TPI1, PSD3, GCLC, CSDE1, GNPDA1, EXOSC2, CDIN1, COL4A6, MTMR3, NOL10, TOP2A, TFG, ITGB5, ZRANB2, RBBP7, SLC38A10, HSPA9, SSR2, DDX1, WDR33, ATP2B1,
PRKD1, CAMK2D, GINS1, ARID4B, GULP1, RBBP6, SLC1A5, VIM, SMYD4, GRIN2B, DNAJC1, MYO1B, MMS22L, ARID1B, VGLL4, DNM2, SSH2, SMAD3, CDC42SE2, SFMBT2, PIK3C2A, PKM, DDX6, ASAP1, TAX1BP1,
CSNK1A1, SMC4, DAGLB, EMP2, MSH6, ENO1, SLC7A5, AGR2, BRIP1, CSTPP1, UPF2, HDAC8, PACSIN2, GPRC5A, PPIL2, RNF43, LAPTM4B, DEPDC1B, NUFIP2, SGO1, CENPK, SND1, COXFA4, RPS14, TRA2B,
GAPDH, RPS16, UBAP2, KDM5A, UBE3C, FKBP14, ARL5A, TENT2, FAM13A, MEIS2, RAB10, SNX8, PIR, CMC1, TFF1, SPATA17, SPDEF, POLR3A, ZC3H18, TP63, PRPF40A, PTRH2, IARS2, RFWD3, RASAL2,
PCBD1, IGF2BP3, USP37, PPIB, GNB1, RPL26, CLMN, UACA, EPC2, CHD6, TK1, CLEC16A, ATL3, FOXK1, ATG7, TACC1, MKI67, MMAB, PRSS3, METTL16, UBL4A, RPS13, LMNB1, COX6A1, PTK2,
PSMB5, DIAPH3, KIF21A, TANGO6, PARN, TAOK1, FAR1, CCNI, CCT3, CIP2A, ANGPT1, COL5A2, TUBB4B, PFKP, DBF4B, ARID1A, TMEM245, MIA2, SKIC3, KIF2C, ZNF367, RPLP1, POLR1A, UBR5, GPHN,
PANK2, MAPKAP1, BLM, PARP1, EIF4B, NFIA, PSMC4, BBX, SRRM2, VPS53, BTBD7, MIPOL1, UBA2, RPS4Y1, MCM10, BRI3BP, EP400, KLHL23, EDN1, PDE6D, NDUFAF6, TMEM164, AREG, UBE2G1, IMMP2L,
IWS1, BDP1, ABL1, DDX52, R3HDM1, GPS2, NTMT1, FGFR4, CMSS1, ABCC1, SLC41A2, SLC12A2, UBE2O, S100A10, GLIS3, POGZ, ZNF638, CUL2, PCBD2, EYA4, KPNA2, CISD1, BPTF, WAPL, EIF3J,
PHB1, PUM3, CCDC14, LRIG1, TRIO, PKN2, DLGAP5, PTCD3, BICD1, SRPK1, CLTC, KIF18B, HSP90AA1, PDIA4, POLR2L, POLR2A, GPBP1, FADS2, DYNLL1, SPATS2L, XRCC5, AKR1B10, GXYLT1, TMEM131, FBXL5,
BMAL2, SACK1D, WWOX, ORC3, LRP8, SNRNP70, CLYBL, CEP128, MTCH2, WASL, DNM1, CCDC88A, CELSR1, EIF3B, UBE3D, PARD3, DOCK7, ADAM10, CNOT1, SLC7A7, PNISR, UBE2G2, FANCC, DNAJC6, OSGIN1,
HJURP, PRC1, VRK2, ACACA, LTN1, ARHGAP21, PSMA7, IPO7, ITSN1, NME1, TAPT1, PAFAH1B1, PHGDH, DHX33, NUSAP1, GARRE1, PRMT3, OTUD5, ZZEF1, FANCA, CCT4, CENPF, SLF2, ARL6IP1, NRP1

Down-regulated or lower (500):
AATF, ABCA3, ABCC2, ABCC3, ABCC4, ABL2, ABTB3, ACBD3, ACSL3, ADAMTS10, AFDN, AFF4, AFG3L2, AGAP1, AHNAK, AHNAK2, AKAP12, AKR1C1, AKT3, ALDH1A1, ALDH3A2, ALDH3B1, ANK3, ANKH, ANKRD11,
ANKRD17, ANKRD27, ANKRD30A, ANKS1A, ANXA1, AOPEP, AP1G1, AP1S3, AP2B1, APP, APTX, ARFGEF1, ARFGEF2, ARHGAP18, ARHGAP26, ARHGAP5, ARHGEF12, ARHGEF28, ARHGEF3, ARID4A, ARSD, ASB7, ATE1, ATP1A4, ATP6V0E1,
ATP9A, ATRN, ATXN1, AUTS2, BAIAP2L1, BCAS1, BCAS3, BCL2L1, BIRC6, BMPR1B, BORCS5, BRAF, BRD4, BRD7, BRWD3, BTAF1, BZW2, C1RL, CA12, CACNA1D, CAPN2, CAPNS1, CCND1, CD46, CD99L2,
CDC27, CDC42BPA, CDK13, CDK19, CDK6, CEACAM6, CEP290, CERS6, CFH, CFLAR, CHGB, CHPT1, CLASP1, CLINT1, CLIP1, CLIP2, CLIP4, CLNS1A, CLU, CMIP, CNKSR2, CNKSR3, CNNM1, CNTNAP3, CNTNAP3B,
COBL, COG7, COL4A2, COL4A4, CP, CPEB4, CRIM1, CSGALNACT1, CTNNA1, CTNNB1, CTSL, CUX1, CXCL5, CYBC1, CYP24A1, CYSTM1, DAPK1, DCAF1, DCAF6, DCBLD2, DEK, DHRS3, DMXL1, DNAH14, DNPEP,
DOCK5, DSCAM, DST, DTNB, DUSP16, DUSP4, DUSP5, DYNC1H1, EEF1D, EFNA5, EGFR, EHBP1, EIF2S2, EIF3E, EIF3K, EIF5B, ELL2, ELMO1, ENAH, EP300, EPN2, ERC1, ERC2, ERRFI1, ESYT2,
ETFA, ETNK1, EXOC4, EXOC6, EXOC6B, EZR, FAM107B, FAM117B, FARP1, FBXL2, FBXL20, FBXO42, FGA, FGFR1, FHIT, FLYWCH1, FN1, FOXP1, FSTL4, GALNT1, GALNT11, GAPVD1, GAREM1, GGNBP2, GMDS,
GOLGA4, GPC6, GPCPD1, GPRIN3, GRAMD1A, GSE1, GTF2F2, HDGFL3, HDLBP, HERC4, HGSNAT, HIF1A, HIP1, HMBOX1, HNRNPUL1, HSDL2, HSPB1, ICE2, ID1, IGFBP3, IGSF1, IL6ST, INO80, IRS2, ITGA3,
ITGB1, ITM2B, KCMF1, KCNT2, KCTD13, KDM4B, KDM4C, KHDC4, KIF13B, KIF5B, KIFC3, KLF13, KRT81, KTN1, LACTB2, LAMB1, LARP4B, LGALS8, LIMD1, LINGO2, LMBR1, LMNA, LONP2, LONRF2, LPP,
LRIF1, LRMDA, LRRC23, LRRFIP2, LSM14A, LUC7L3, MAP3K2, MARF1, MAVS, MBD5, MCU, MED15, MEF2A, MFHAS1, MGLL, MICAL3, MINDY2, MKLN1, MLLT3, MLPH, MORF4L1, MPHOSPH9, MRPL13, MRPS34, MSI2,
MTHFD1L, MUC5B, MUSK, MYO10, MYO18A, MYO1D, NBEA, NBEAL1, NBPF15, NCOA1, NCOA2, NCOA3, NCOA6, NCOR1, NEDD4, NFAT5, NHSL1, NLN, NOSTRIN, NPLOC4, NR2F2, NRDE2, NRG1, NUCKS1, NUP160,
OPHN1, OSBPL10, OSBPL9, OSTM1, P3H4, PACS1, PAPPA, PAWR, PCDH9, PCDHB16, PCED1B, PCMT1, PCNA, PCYOX1, PDE10A, PDE8A, PER2, PFDN5, PFN1, PGRMC2, PHC3, PHF21A, PHLPP2, PHTF2, PIBF1,
PIK3CB, PIKFYVE, PLA2G4A, PLAA, PLCB1, PLD5, PLEKHH2, PLOD1, PLOD2, PLS3, PM20D1, POC1B, PON2, PPM1B, PPP1R21, PPP1R9A, PPP2R5E, PRICKLE2, PRKACB, PRKCA, PRKCSH, PROC, PRR14L, PRSS23, PSMD5,
PTAR1, PTPN11, PTPN12, PTPRJ, PTPRK, PTPRM, QKI, RAB14, RAB1A, RAB6A, RALGAPA2, RAP1A, RAP1B, RAPH1, RARB, RBFOX2, RBFOX3, RBM14-RBM4, RBM23, RBM39, RBPMS, RCN1, RDH10, REST, RGS20,
RHBDD3, RHEB, RHOA, RHOQ, RHPN2, RICTOR, RIOK3, RNASE12, RNF145, RNF19A, RO60, ROCK2, RORA, RPL13A, RPL18, RPL27, RPL28, RPL7A, RPS11, RPS17, RPS19, RTN4, S100PBP, SAMD4A, SCAF11,
SCAI, SCD, SCN9A, SEC24A, SEMA4B, SENP6, SETD2, SETD5, SF3B3, SFPQ, SH3D19, SH3PXD2A, SHTN1, SIK3, SIPA1L1, SLA2, SLC20A1, SLC22A23, SLC22A3, SLC25A2, SLC25A32, SLC2A6, SLC35B4, SLC35F3, SLC38A1,
SLC38A2, SLC45A4, SLC7A11, SLC9A8, SLIT3, SMAD2, SMARCC1, SMIM14, SMURF2, SMYD3, SON, SPAG7, SPATS2, SPG11, SPG7, SPTLC2, SQSTM1, SRFBP1, SRGAP1, ST6GAL2, STXBP5, SYAP1, SYNCRIP, SYNE1, SYNGAP1,
SYT1, TACC2, TAF1B, TAF3, TAGLN2, TAOK3, TBC1D8, TBCK, TBK1, TDG, TFPI, TGOLN2, THSD4, THSD7A, TM4SF1, TM9SF3, TMBIM6, TMEM156, TMEM44, TNPO1, TNRC6B, TNS3, TNS4, TOGARAM1, TOM1L1,
TOM1L2, TOR1AIP2, TP53, TPCN1, TPD52, TPM1, TPM4, TRAM1, TRAPPC10, TRIM25, TRPC1, TSC2, TSC22D1, TTBK2, UBAP1, UBC, UBE2D2, UBE2H, UBE2R2, UBR1, UBR4, UNC13B, UNK, URI1, USO1,
USP34, USP9X, VCAN, VDAC2, VEZT, VIRMA, VPS13B, VPS35L, VWA8, WDR43, WDR72, WWC1, WWC2, XRN1, YIPF4, YWHAB, ZBTB20, ZFAND6, ZMYM2, ZMYND8, ZNF331, ZNF644, ZNF652, ZP3, ZSWIM6

Gene set: A549 G007-LK 10NM 24H
